Gene list: CPC008 A375 6H-cam-9-026 brd-k91442916-10.0
Species: Homo sapiens
Database: Enrichr library LINCS L1000 Chem Pert
Set type: genes differentially expressed after treatment with a drug or compound
Resource: https://clue.io/

Up-regulated or higher (17):
- ADAMTS8 (ADAM metallopeptidase with thrombospondin type 1 motif 8)
- APBA1 (amyloid beta precursor protein binding family A member 1)
- ARID4B (AT-rich interaction domain 4B)
- ASB4 (ankyrin repeat and SOCS box containing 4)
- ATP6V1E1 (ATPase H+ transporting V1 subunit E1)
- BAHCC1 (BAH domain and coiled-coil containing 1)
- BMP7 (bone morphogenetic protein 7)
- CAPRIN2 (caprin family member 2)
- CCHCR1 (coiled-coil alpha-helical rod protein 1)
- DTX2 (deltex E3 ubiquitin ligase 2)
- ERG (ETS transcription factor ERG)
- GNG5 (G protein subunit gamma 5)
- IFNW1 (interferon omega 1)
- NTRK2 (neurotrophic receptor tyrosine kinase 2)
- ZWINT (ZW10 interacting kinetochore protein)
- ZXDB (zinc finger X-linked duplicated B)
- ZXDC (ZXD family zinc finger C)

Down-regulated or lower (15):
- PTK2B (protein tyrosine kinase 2 beta)
- DHRS2 (dehydrogenase/reductase 2)
- IFT81 (intraflagellar transport 81)
- DUSP26 (dual specificity phosphatase 26)
- BTD (biotinidase)
- CENPC (centromere protein C)
- BTBD7 (BTB domain containing 7)
- ARHGAP25 (Rho GTPase activating protein 25)
- GYS1 (glycogen synthase 1)
- STMN1 (stathmin 1)
- ERLIN1 (ER lipid raft associated 1)
- AOAH (acyloxyacyl hydrolase)
- GRK3 (G protein-coupled receptor kinase 3)
- MAP3K4 (mitogen-activated protein kinase kinase kinase 4)
- ASF1A (anti-silencing function 1A histone chaperone)
